# Related C75 Arterial Hypertension GSE128358 1

Organism: Mus musculus
Source: Enrichr library RNAseq Automatic GEO Signatures Mouse
Set type: genes differentially expressed between conditions of a GEO RNA-seq study

Up-regulated or higher (248):
Gm12917, Gm6136, Mup7, Raver1, Acads, Cdc42bpg, Muc5b, Gm12696, Zmiz2, H2ac15, Grhl3, Tmem119, Slc25a34, Myom2, Svep1, Gm5859, Pck1, Slc2a8, Emilin1, Gm15953, Fbxw5, H4c11, Crispld2, Col1a2, Armcx4,
BC023105, Jup, Sp110-ps2, Grip2, Cgref1, Mup1, Fam181b, Jmjd7, GM20390, Ugt2b5, Adamts17, Gm9794, Rps6ka4, Psg29, B4galt2, Art1, Adamts2, F930015N05Rik, Apoh, Slc7a10, G6pc3, Nt5e, Plxna1, Entpd4b, Ankrd1,
Obscn, Pla2g4b, Tpcn1, Ccn2, Pramel4, Dynll2, Mgat4b, Arhgef17, Gm2830, Cgn, Cep250, Adgrl1, Gm16103, Rgs4, Gm6039, E230025N22Rik, Spaca6, Lmcd1, Mpzl1, Tpx2, 3830403N18Rik, Cacnb1, Wfs1, Abhd17c, Gm12042,
Pgk1-rs7, Gas7, D6Ertd527e, Gm5850, Med25, Cdh24, Vash1, Mmp15, Acacb, Clmp, Eln, Cmklr1, CR974586.6, Apoc3, Arhgef40, Kif4, Hpn, Pnkd, Plagl2, Dlgap5, Anpep, Fbn1, Agrn, Zswim8, Hamp,
Fam177a2, Peg3, Plscr3, Gm10108, Spata31f1a, Mup15, Adgra2, Mup18, Hbegf, Tff2, Mtss2, Rgs5, Wwc1, Scaf1, Pcdh1, Tnnt2, Cyp4a12b, Gm9575, Ankrd34c, Loxl1, Fancd2, Slc6a8, Cep170b, St6galnac4, Myo18b,
Lrp10, Csn3, Ccnb1, Plin4, Abcc2, Ltbp4, Glp1r, Pdk4, Gm26937, Gpc1, Pdgfrb, Scgb3a1, 2310022B05Rik, Adamts4, Chpf, Rnpepl1, Capn11, Cuedc1, Mgst2, Hsd17b13, Gm14517, Apon, Ccn5, Gpx3, Prc1,
Bpifa1, Gm20683, Actn2, Gm10443, Gtse1, Heyl, Ckap2, Ace, Sh3gl3, Phf24, Cyp26b1, Ttk, Kctd4, Xlr4a, Pxdn, Gm13736, Gm12123, Zfp1009, Gabrd, Col3a1, Mup11, Scarf2, Gm4332, Iqgap3, Prrc2a,
Slc12a1, Mup19, Ctsf, Pdgfb, Fjx1, Gm10601, Tmem254, Igkv8-21, Jph2, Mup17, Sspo, Xirp2, Mup9, Gal3st2, Col4a2, Mrap, Pam16l, Creb5, Slfn14, Scel, Plac9, Rfng, Cyp4a14, Nfatc4, Ttn,
Fbrsl1, Ltbp2, Apex2, Kank4, Fam24a, Adcy8, Slc5a8, Gm9085, Slc26a9, Gm12229, Gm18537, Slc22a3, Pdzd2, Cdc25c, Ntrk2, RP24-235N21.3, GM20425, Npas2, Bpifb1, Cxcl11, Agpat1, Hnf1a, Adamts8, Brsk1, Col1a1,
Marco, Bcl9l, Col8a1, Slc35d3, Myo10, Afap1l2, Gm8707, Entrep1, Lrp5, Txlnb, Rbpjl, Slco2a1, Ahdc1, Kcna2, Gm14441, Mup16, mt-Atp8, Gm19680, Mup14, Acy3, Gm3883, Kcnc3, Ccn4

Down-regulated or lower (250):
9830107B12RIK, AB124611, Ackr3, Acod1, Adam8, Aicda, Alas2, Alox5ap, Anxa11, Arg2, Asprv1, B3gat2, BC024139, Bst1, Ccr1, Ccr2, Cd101, Cd226, Cd244a, Cd300lb, Cd300ld, Cd300lf, Cd33, Cd53, Cd83,
Cd84, Cd8a, Cebpd, Clec1b, Clec4d, Clec4e, Clec5a, Clec7a, Coro1a, Csf3r, Cstdc4, Ctla2a, Ctla2b, Cxcl2, Cxcr2, Cxcr4, Cyp4f18, Cytip, Dbp, Defb37, Defb38, Defb40, Dhrs9, Dner, Dock11,
Edil3, Emb, Emilin2, F13a1, Fbxl5, Fcgr3, Fgf12, Fgl2, Fgr, Flt3l, Fos, Fpr2, Fxyd5, Gad1-ps, Gadl1, Gbp10, Gcnt1, Gjb6, Gk, Glipr1, Gm10052, Gm11978, Gm12070, Gm12895, Gm12896,
Gm13711, GM14548, Gm15710, Gm5150, Gm5537, Gm6305, Gm8173, Gmnc, Gpbp1, Gpr139, Gpr141, Gpr65, Gvin1, Gvin3, H2-Q10, Hacd4, Hba-a1, Hba-a2, Hbb-bs, Hbb-bt, Hdc, Hk3, Ifi204, Ifitm6, Igha,
Ighv1-53, Ighv1-82, Ighv14-3, Ighv5-9-1, Ighv9-2, Igkc, Igkv14-111, Igkv4-55, Igkv8-24, Igkv8-27, Il1b, IL1F9, Il1r2, Il21, Ipcef1, Itgam, Jaml, Jchain, Jph1, Junb, Klra17, Klra2, Klrb1c, Lbhd1, Lck,
Lhx1, Lilra6, Lilrb4a, Lilrb4b, Lpcat2, Lrit1, Ly6c2, Ly9, Lyve1, Marchf1, Mcemp1, Mctp2, Mefv, Mgam, Mmp8, Mmp9, Mpp3, Mrgpra2b, Myl2, Myt1l, Nanp, Ncf2, Nckap1l, Nfam1, Nlrp12,
Nlrp1a, Npr3, Nr1d2, Oas3, Oasl2, Osm, P2ry10, P2ry13, Padi4, Pcdh20, Pgam1-ps2, Pik3cg, Pira2, Pirb, Pla2g7, Plac8, Plek, Ccn3, Ppp1r3b, Ppp1r3d, Ppp3r2, Prrg1, Ptpn6, Pygl, Rac2,
Rbm25, Rdh12, Relt, Retnlg, Rgs1, Rgs18, Rgs2, Rnf149, Ros1, RP23-402O17.1, RP23-9C19.1, RP24-176A1.3, Rpl10-ps6, Rsad2, S100a8, S100a9, Samsn1, Sele, Sell, Selplg, Sla, Sfmbt2, Sfxn5, Siglece, Sirpb1b,
Sirpb1c, Sirpd, Slc10a1, Gda, Slc2a3, Slc2a6, Slfn1, Slfn2, Slfn4, Slfn8, Slpi, Snca, Socs3, Spi1, Steap4, Stfa2l1, Stk17b, Sycp2, Tarm1, Tasl2, Tent5c, Tex53, Tg, Tgfbi, Themis2,
Tlr13, Tlr2, Tlr4, Tlr6, Tnfaip2, Tnfsf14, Lcp1, Tpd52, Trbv5, Trem1, Trem3, Treml6, Trgc2, Trim30a, Trim30b, Trim30d, Ugt1a7c, Ugt2b35, Vmn2r96, Wfdc17, Xkrx, Xrra1, Zfp831, Zfp947, Zfp984

Study: GSE128358
